# anemia DOID-2355 human GSE4619 sample 793

Organism: Homo sapiens
Source: Enrichr library Disease Perturbations from GEO
Set type: genes differentially expressed in disease samples or models against controls
Resource: http://www.ncbi.nlm.nih.gov/geo/

Up-regulated or higher (306):
ACTR3, ADAR, ADGRE1, AHR, AIF1, ALDH2, ALDOA, ANKRD28, ANXA2, ANXA4, APEX1, APLP2, ARHGEF6, ARL6IP5, ARPC1B, ARPC2, ATF4, ATP5MK, ATP5PB, ATP6V1E1, B2M, BAALC, BCAP31, BEX3, BMI1,
BTN3A2, C1orf54, C6orf62, CAP1, CCNB1IP1, CCNDBP1, CCNG1, CD34, CD52, CD99, CDK5RAP3, CDV3, CFD, CHCHD7, CHMP5, CIAO2A, CKS2, CLEC2B, CLIC1, CLK1, CLK3, CMPK2, COMMD3, COMMD8, COPS2,
CORO1A, COX6B1, COX6C, CSF2RB, CTSA, CYFIP1, CYTL1, DBI, DHRS9, DLK1, DNAJC1, DSTN, DUSP2, DUSP6, DYNLL1, EBPL, EDF1, EEF2, EGR1, EIF3G, EIF3H, EIF4A1, ELF1, ELOVL7, ENO1,
EPCAM, EPSTI1, ERH, ERP29, F11R, FAM30A, FAU, FCER1A, FLT3, GAS5, GBP2, GCA, GIMAP2, GLIPR1, GLYR1, GMFG, GNG10, GNG11, GOLGA8H, GPX1, GSTM3, GTF2B, GTF3A, GTF3C6, H2AC19,
H2AC6, H2BC12, H2BC21, H2BC5, H2BC8, HBB, HBD, HBG2, HCLS1, HDAC1, HEBP1, HLA-A, HLA-B, HLA-C, HLA-DPA1, HLA-DRB1, HLA-DRB3, HLA-DRB5, HLA-E, HLA-F, HLA-G, HMGN3, HNRNPK, HOPX, HOXA9,
HSD17B11, ICAM3, IER2, IFI16, IFI27, IFI44, IFI44L, IFI6, IFIT1, IFIT3, IFITM1, IFITM2, IFITM3, IGHG2, ISG15, ITGAE, ITGB2, ITM2A, ITM2C, JCHAIN, JTB, KHDC4, KIT, KLF6, KRT18,
LAMP1, LAMTOR5, LAP3, LAPTM4B, LATS2, LCP1, LGALS1, LIN28B, LMO2, LOC100131564, LOC100505937, LOC652493, LSM7, LST1, LTA4H, LYL1, MAMDC2, MAN1A1, MDH1, MEST, MFSD1, MGST1, MIR4435-2HG, MMADHC, MRFAP1,
MRPL18, MRPS21, MRPS23, MSRB1, MT-CO2, MT-ND2, MT-ND3, MT-ND6, MT2A, MTIF2, MX1, NCF4, NCOA7, NDUFA12, NDUFA13, NDUFA8, NDUFB5, NMI, NPM1, NPTN, NT5C3A, NUDT5, OAT, OAZ1, OST4,
P2RY8, PDCD10, PDGFC, PDLIM1, PF4, PFDN5, PIM1, PLAC8, PMAIP1, PNRC2, PPA1, PPBP, PPT1, PRAM1, PROM1, PRSS2, PSMA1, PSMA4, PSMB8, PSMB9, PTDSS1, PTENP1, PTGES3, PTPRO, PTTG1IP,
PYCARD, PYGL, RAB13, RAB1A, RAB27B, RAB5IF, RAC2, RAN, RBM4, RFLNB, RGS18, RNASET2, RPL11, RPL13AP6, RPL19, RPL22L1, RPL23A, RPL27A, RPL28, RPL34, RPL36, RPL36A, RPS13, RPS19, RPS21,
RPS24, RPS27L, RPS9, RSRP1, S100A4, SAP18, SATB1, SCP2, SELENOW, SLC38A1, SMIM15, SMIM26, SNHG1, SNHG32, SNHG6, SNHG8, SNRPD2, SNRPD3, SNX3, SNX6, SOD1, SORL1, SPINK2, SPINT2, SQOR,
STAT1, TALDO1, TARP, TCEAL4, TDP2, TMED9, TMSB4X, TNFSF13B, TOMM20, TOMM6, TRBV27, TRGC2, TRIAP1, TRIM22, TRIM6, TSPOAP1, TUBB6, TXNIP, TYROBP, UBA52, UBE2E1, UBE2E3, UBE2L6, UQCRH, VAMP8,
WASH3P, WASH7P, WASIR1, XAF1, YTHDF2, ZFAS1

Down-regulated or lower (294):
A2M, AFG3L2, AKAP12, ALDH1A1, ANKRD36B, ANP32B, ANXA1, ANXA5, AREG, ARL6IP1, ARRDC3, ATP1B3, ATP5F1A, BABAM2-AS1, BACH2, BEX1, BHLHE40, BIRC2, BTBD3, BTG1, BUB1B, C1QA, C1QB, C1QBP, CA1,
CA2, CAT, CBX3, CCL20, CCL3, CCL4, CCT2, CD24, CD69, CD79B, CD81, CD83, CD9, CDCA7L, CEBPB, CHD1, CHST15, CHSY1, CLC, CRELD2, CSTA, CTSB, CTSG, CTSL, CXCL12,
CXCL8, CXCR4, CYFIP2, DCAF6, DDIT4, DDX39A, DDX47, DDX5, DEFA3, DEK, DENND6A, DEPP1, DHX15, DNTT, EBF1, EEF1A1, EEF1A1P9, EEF1B2, EEF1G, EIF1, EIF3E, EIF3L, EIF4G2, EIF4H, ELANE,
ELK3, EREG, EZH2, FAM13B, FEN1, FKBP11, FOSB, FOXO1, FTH1, FTH1P5, FTL, G0S2, GAB2, GCH1, GDI2, GLRX, GLUL, GPR183, GUSB, H2AZ1, H2AZ2, H3-3B, H4C3, HAUS4, HBA1,
HBM, HIF1A, HINT1, HMGB1, HMGB2, HMGN2, HMOX1, HNRNPA1, HNRNPA1P10, HNRNPA3, HNRNPH1, HSPA1A, ID2, IER3, IFI30, IGLL1, IGLL3P, IL1B, INAFM2, JOSD1, KHDRBS1, KIF11, KLF10, KLHDC2, KPNA2,
LAPTM4A, LAPTM5, LBR, LDHA, LDHB, LGMN, LOC100507328, LOC100507625, LOC100508591, LOC728825, LTB, LYZ, MAFB, MAFF, MAGED1, MAPRE1, MAT2A, MCM6, MCM7, MCUB, MEF2C, METRNL, MIR1244-3, MIR23AHG, MKNK2,
MME, MPO, MS4A3, MT-CO3, MYB, MYL12A, NAA50, NBPF15, NCOA4, NIPSNAP2, NR3C1, NR4A2, NR4A3, NUSAP1, ODC1, P2RY14, PAG1, PAIP2, PAX5, PCBP1, PCDH9, PCLAF, PCNA, PDE4B, PDIA6,
PFKFB3, PHB2, PIK3AP1, PLAUR, POU2AF1, PPIA, PPIB, PPP1R16B, PRDX1, PRG2, PSAP, PSMA6, PTTG1, RACGAP1, RAD51AP1, RAG1, RCC2, RCSD1, RELL1, RGS1, RGS2, RNASE2, RPL10A, RPL12, RPL15,
RPL21, RPL27, RPL3, RPL30, RPL37A, RPL39, RPL4, RPL41, RPL5, RPL6, RPL7, RPL7A, RPL8, RPL9, RPN2, RPS14, RPS14P3, RPS16, RPS17, RPS26, RPS3, RPS3A, RPS4X, RPS4Y1, RPS6,
RPS8, RRM2, RTRAF, SARAF, SAT1, SCHIP1, SEC31B, SELENOP, SEPTIN9, SERPINB2, SIK1, SKP1, SLC25A3, SLC25A5, SLC38A2, SLC40A1, SLC7A5, SMAD1, SMAD7, SMIM3, SOCS2, SPTA1, SRGN, SRSF2, SRSF6,
SRSF7, SSR2, STAU1, STMN1, SYNE3, SYPL1, TAF7, TAFA2, TBCA, TCERG1, TCF4, TENT4A, TFRC, TIMD4, TIPARP, TMA7, TMEM123, TMSB10, TOP2A, TOP2B, TP53INP1, TPT1, TRIM73, TRMT5, TSPAN13,
TUBA1A, TUBA1B, TUBA1C, TUBB, TUBB4B, TUSC1, TXNDC5, TYMS, UHRF1, VCAM1, VIM, VPREB1, VPREB3, WDR45B, YBX3, YWHAQ, ZFP36L2, ZNF331, ZNF367

Study: GSE4619
